# K562 S-RUXOLITINIB 10UM 24H

Organism: Homo sapiens
Source: Enrichr library Sciplex Drug Perturbation Signatures 2025
Set type: genes differentially expressed after treatment with a drug or compound
Resource: https://jaspar.elixir.no/

Up-regulated or higher (498):
TANGO2, ARHGAP21, CD53, CARS1, KRIT1, SLC25A16, TTC28, CALU, PFKFB4, TRAK1, CDC27, AGAP1, AP2B1, PPIL3, SLC38A2, AFG1L, AFG2A, PFDN2, ADGRB3, RNF10, KLHL23, ERBIN, RIOK3, PPP1R12B, RNF38,
ATP2C1, IKBKB, AIG1, ZNF100, RAP1A, PHF20, ZMYM4, RFX7, PHTF1, ZFAND3, SCAF8, GNAQ, DNAJC1, DCAF7, NACA, PEAK1, RB1CC1, PIK3CB, PACSIN2, PLOD3, MBOAT2, CD63, QTMAN, TIMP1, CALM2,
TYK2, C5AR1, CLSPN, STON2, GFOD1, SLC2A13, ISYNA1, HP1BP3, SIPA1L1, EYA3, BACH2, LRBA, OTUD4, DAND5, OSBPL6, USP8, KDM6A, QPRT, NEBL, SLC25A12, MYO18B, RTN3, RBBP4, VIM, ANKS1A,
SERPINB9, ERC2, NVL, CCDC47, ZRANB3, GAN, ZC3H6, ATM, RHOBTB3, SLMAP, ATP2B1, USP48, IMMT, CADM2, CDC37, RAP1GDS1, PPIL2, WWOX, CD44, ASPM, IKZF1, PRKCA, DDX6, CCNY, CRADD,
DIP2B, FRYL, IDE, TBC1D23, MTHFR, SLC29A1, RNFT2, PANK2, PDS5A, OSBP, IQGAP1, TNFRSF10B, ELF4, ERN1, FAM13B, ACSL4, PIK3C2A, ARIH1, INVS, ARHGAP18, AFDN, ZBTB43, CCNT2, SLC12A9, GLG1,
BCLAF1, VEPH1, ARID4B, PKP4, UBE3C, TSTD2, ASH2L, DOCK8, BUB3, MYO3B, JAK2, CDC73, WDPCP, AVL9, PRKN, MED15, ELOF1, TTC21B, PRKAR1B, SOD2, MFSD2B, ETV1, UGP2, RAPGEF1, PPIG,
RUNX1, RBM25, PPP2CB, TRMT1L, ST6GAL1, CAPN7, TMEM245, GATAD2B, COG7, WDTC1, ADD1, YIF1B, SON, TFPI, SPIDR, MON2, SLC37A3, DNAJC5, ATXN2, RTF1, ZBTB38, NCKAP1, UBR2, GIPR, ERO1B,
PCBP2, MARF1, ENSA, BCL2L13, TTC7B, MOB1B, ARFGEF1, GREB1, CEP85L, ACYP2, AK6, SEC24C, EXOC6B, ZNF282, RPN1, CDR2, TPM3, TNFAIP8, AHI1, SMAD3, FAM193A, SAE1, KPNA4, DHCR7, CAPZB,
GRIN2D, SPRED2, ODF2, VPS54, NCOA1, CCDC92, NFATC3, MSMO1, ZBTB20, COX5B, TCF12, TLK1, TRIM37, DHRS7B, CEP162, MAP2K4, MCAM, ST3GAL3, VPS13A, KIFC3, PTK2B, INTS6L, FANCI, SLC20A1, ANO10,
CSNK2A2, SNX4, PKN3, EMSY, MYO1D, MAML2, CPED1, ANAPC1, TTC17, ANKRD13C, RREB1, CAPZA1, ATP11B, SEC31A, GOLGA2, CKAP2, ANP32B, R3HDM1, TPX2, CDK5RAP2, SPC25, MRPL4, DHCR24, CTDSPL2, ZNF714,
GATAD2A, FNIP2, GNGT1, ARRB1, FYCO1, BNIP2, KIAA1958, NCOA6, BRIP1, STMP1, TAGLN2, KRT8, ZKSCAN8, COPB2, RPS6KA3, RPS28, VPS53, ADGRV1, SDCCAG8, HELZ, TRA2A, LUC7L, MBTPS1, UBE2D3, TMSB10,
CD69, VPS13B, ZC3H13, KDM2B, SIMC1, ZFP14, SNX1, UBAP2, AKAP9, NASP, MGST3, FBXO9, MINDY2, RICTOR, CCDC91, BABAM2, ZER1, GALNT15, ASCC1, EEF2K, LNX1, FAM89A, FAM171A1, DGCR8, STEAP1B,
KCNN4, IPO9, FBXL13, NUCKS1, RAB1A, NUMB, XPO7, ANXA4, GFPT1, NF1, CAMKMT, ZWILCH, SET, MTDH, RAP1B, AAK1, PTK2, EXOC2, PHACTR2, PHF12, MAP4, LTBP1, SERINC1, TRPS1, LRRC7,
ABCC1, STK17B, SMYD3, CDC42BPA, DENND1B, ZFPM2, KLHL20, ZNF789, RABEP1, TMEM41B, ELL2, USP24, RUSF1, NAA35, SLCO2B1, CERS6, MRTFA, CDK13, LIMS1, DNAJC7, SWI5, PTGES2, GTSF1, NFE2L2, HLCS,
SDK1, PPIB, NDUFV3, RPL37, FBXO11, CTSD, CALR, BCAS3, CEP350, NFATC2, STAU2, SLC11A2, ZNHIT6, FARS2, TUBA1B, TTC27, SNRPB, SUGP1, LMNA, TUSC3, VCP, CUX1, ACAD9, CHD4, RBBP6,
ZNF292, KPNA3, NFAT5, STK24, DHX9, NALF1, ITGAV, SZT2, CD46, TOP6BL, SH3BP5, CCDC142, TFDP2, MDH2, ZNF431, SRPK2, TBC1D5, SRGAP2, FER, ITCH, RBM5, TOM1L2, KNL1, PI4KA, NUP88,
ITPR1, AARS1, SYCP2, AQR, GPC5, MTG2, JMJD1C, TRPM3, SMYD4, MKLN1, BRD7, HADHA, STXBP5, TUBB6, EVI5, PRUNE1, ZCCHC7, MAP3K2, USP14, XPO5, TAOK1, ST3GAL2, CDKAL1, ADAMTS3, KYAT1,
RNF4, NIBAN1, NDUFA5, VAPA, XRN1, SSR4, SPATS2, BIRC6, ATXN3, MGAT5, KMT2A, KIAA0319L, SF3B3, KIF21A, USP20, ZNF518A, OGA, COG5, ZDHHC20, FBXO42, MAP2K5, SHLD2, PTGES3, DLK1, OLA1,
SBF2, RNF185, ARID1B, ZNF638, KRT18, FSD1L, CHD8, ACO2, BMPR1A, DYM, ANK3, CPPED1, CASS4, SNX9, RPL12, MINDY3, DIAPH1, DDOST, ACBD6, RRBP1, TTC3, FAM135A, PLIN2, ATG7, SNX13,
SPTBN1, PRPF8, STAT5B, ZMIZ1, EVL, APAF1, ZFYVE16, MAST2, FBXW7, PGPEP1, CEP95, SERPINE1, FLNA, SLC7A11, PLAGL1, RAB3GAP2, P2RX1, EXOC6, ATAD5, SLC25A23, SUPT3H, NOSTRIN, STK40

Down-regulated or lower (499):
AAGAB, AATF, ABCC5, ABHD18, ABHD3, ABO, ACIN1, ACTN1, ACTN4, ADAMTSL4, ADGRE2, AGAP6, AGPAT3, AK1, AKAP11, ALDH1A2, ALG13, ANK1, ANKIB1, ANKRD11, ANTXR2, AP2M1, ARHGAP11B, ARHGAP6, ARID1A,
ARL15, ASH1L, ATP13A3, ATP2A2, ATP5F1B, ATXN10, AUH, B3GALNT2, BAZ1A, BCAP29, BCAT1, BICRAL, BPTF, BRAF, BRD3, BRD4, BRWD1, BSG, CAB39, CANX, CARD11, CAVIN1, CBFB, CCAR1, CCDC88A,
CCNI, CCT2, CDC25C, CDK6, CELF1, CEMIP2, CENPF, CENPK, CENPP, CEP128, CEP57L1, CEP83, CHAF1A, CHEK2, CHKA, CHMP4B, CHST11, CLIP1, CLTC, CMBL, CNOT1, CNOT10, CNTNAP2, COA1, COL6A5,
COX5A, COX7C, CR1L, CRK, CSNK1A1, CSNK1G2, CSPP1, CTBP2, CTSC, CUL3, CWF19L2, CYCS, CYRIB, DBF4, DBT, DCAF10, DDI2, DDX50, DDX56, DMXL2, DNM2, DNMT1, DPP8, DYNC1H1, EEF1D,
EFTUD2, EHBP1, EI24, EIF2B3, EIF3A, EIF4B, EIF4G1, EIF4G2, EIF5B, ELF2, ELP6, ENO1, ENPP3, EPB41, EPC2, EPRS1, EPS15, ERI3, ERP44, ESRRB, ESYT2, ETNK1, EXT1, EZH1, FAF1,
FAM117A, FAM120A, FAM13A, FAM168A, FAM178B, FAM193B, FAM222B, FBXL17, FBXO17, FBXO28, FBXO46, FDFT1, FGF13, FKBP5, FOXJ3, FSCN1, FTL, G3BP1, GAPDH, GCC2, GCFC2, GDI2, GEMIN5, GLYR1, GMCL1,
GMPR, GMPS, GNL2, GNPDA1, GOLGA3, GPAT3, GPATCH2L, GPATCH4, GPHN, GSPT1, GTF2F2, GYPE, H2BC8, HBE1, HBG1, HBG2, HBS1L, HDAC8, HEATR1, HIBADH, HIC2, HIVEP1, HMGCS1, HNRNPC, HNRNPR,
HNRNPU, HSF1, HSP90AA1, HSPA4L, HSPA8, HSPA9, HSPD1, IMMP2L, INSIG1, INTS7, INTS9, IP6K1, IPMK, IPO11, ITFG1, ITPR2, KANSL1, KCNQ5, KCTD20, KDELR1, KIDINS220, KIF2A, KLHDC10, KLHL18, KMT2E,
KPNA6, KPNB1, LARP1, LARP4, LARS1, LATS1, LBR, LCLAT1, LCORL, LDLR, LDLRAD3, LNPK, LRCH1, LRCH3, LRP12, LRP6, LSG1, LUZP1, LYRM4, MACF1, MACO1, MAGI3, MAN1A1, MAP3K4, MAP4K4,
MAPK1, MARCHF6, MARCHF7, MBNL1, MCM9, MCU, MECP2, MED27, MFHAS1, MICAL3, MKI67, MOB3B, MORC3, MRPL13, MRTFB, MRTO4, MSH6, MSI2, MTPN, MUSK, MYBL2, MYH9, MYO16, MYO19, MZT2B,
NAMPT, NAP1L1, NCBP1, NCOA7, NCR3LG1, NEDD4, NEK1, NETO2, NFIA, NMU, NOC2L, NOL10, NOL7, NOL8, NT5C3A, NUDC, NUP155, NUP210, NUSAP1, ODR4, P4HB, PA2G4, PABPC1, PABPC4, PAFAH1B1,
PARN, PBRM1, PCM1, PCNX4, PCSK7, PDE7A, PDPK1, PEX26, PFN1, PHF20L1, PHKB, PHTF2, PIAS2, PICALM, PIK3CA, PITX1, PKN2, PLCD1, PLEKHB2, PLIN4, PMEPA1, POLH, POTEF, POU2F1, PPFIA1,
PPIA, PPIP5K2, PPP1CC, PPP1R8, PPP2R5A, PPP3CC, PPP4R3A, PRKCB, PRKDC, PRMT7, PRPF40A, PRRC2B, PRRC2C, PSMB7, PSMD1, PTPN2, PUDP, PUM2, RAB11FIP1, RAB3GAP1, RAB6A, RABL6, RACK1, RAD17, RAD23A,
RALGAPA1, RALGAPB, RALY, RANBP1, RAPGEF2, RBM28, RBM33, RDX, REPS1, REV3L, RFC3, RFX3, RHBDD2, RHEB, RHOT1, RMND1, RMND5B, RNASE3, RNF111, RNGTT, ROCK1, ROCK2, RPL13A, RPL15, RPL19,
RPL23, RPL36, RPL36A, RPL5, RPL7L1, RPLP0, RPLP1, RPLP2, RPRD1A, RPRD2, RPS14, RPS15, RPS18, RPS19, RPS2, RPS4X, RPS6KA5, RPSA, RRM2, RSBN1L, RSF1, RSRC1, RSU1, SACK1A, SACS,
SATB2, SBNO1, SCD, SCFD1, SCN9A, SDHB, SEMA3A, SEPTIN11, SERINC3, SETD2, SETD5, SETDB1, SFPQ, SIPA1L3, SLC25A21, SLC25A37, SLC35D4, SLC38A1, SLC38A6, SLC39A11, SLC6A6, SLC7A1, SLTM, SMARCA4, SMARCC1,
SMG1, SND1, SNRPD2, SNU13, SNX3, SPATA17, SPG7, SPOP, SPRED1, SRBD1, SREBF2, SRMS, SRSF4, SS18, SSBP3, ST8SIA6, STARD3, STAT3, STAT5A, STIP1, STK38, SUMF1, SYNRG, TAF1D, TAF8,
TAOK3, TBC1D22A, TBC1D8, TEC, TENM1, TENT2, TEX10, TFB2M, TFCP2, TFRC, TGOLN2, THOC1, TKT, TMEM116, TMEM123, TMEM164, TMPO, TNFRSF10A, TNPO2, TNPO3, TNRC6B, TOMM70, TOP2A, TOR1AIP2, TPP2,
TRIM24, TRIM44, TRPM7, TTF2, TUBB, TXNIP, TXNRD1, UBA2, UBA6, UBAP2L, UBE2D2, UBE2K, UBE2N, UBE3D, UBP1, UBR4, UBTF, UBXN2A, UBXN7, UGGT2, UPF3A, UPF3B, URB1, USP25, USP32,
USP47, USP6NL, VOPP1, VTI1A, WDR12, WDR4, WDR44, XRCC2, XRCC6, YEATS2, YME1L1, YWHAG, YWHAQ, ZC3H3, ZC3HAV1, ZCCHC14, ZFC3H1, ZNF106, ZNF146, ZNF148, ZNF3, ZNF367, ZNF609, ZNF721
